Organism: Homo sapiens
Source: Harmonizome dataset CMAP Signatures of Differentially Expressed Genes for Small Molecules
Set type: small molecule perturbation
Association: gene-small molecule associations by differential expression of gene following small molecule perturbation
Measurement: gene expression by microarray

Increased expression (100):
MNMIP1 SPN IRF2BP1 PCOTH NAB2 ZSCAN18 MLXIP DMRT1 DPF3 CSTF2T RAP1GAP MT1F JUND BAIAP3 EPB41L4B ADAM8 GNRH1 TRIM25 PTGER4 SLC6A6 NFATC4 GRB7 SMO RRN3P1 FCAR
SLC68A1 RGS5 ZNF44 RNF208 KMT2A UTY PKP3 SERPINH1 FOSL2 MIP OR10J1 HIGD2A ACAN RGS4 SCD AMDHD2 IRF4 EDA VDR USP19 ELOVL2 VARS1 RIBC2 SLC34A1 CFTR
ARNT IL1RAP GPR17 SH2D1A PML GPNMB SLC25A37 CXCR4 FLI1 SH3BP2 PIP5K1A TET3 DDX51 CTNND2 TSPAN1 MBTPS2 GNPTAB PIDD1 TMEM63A STOML1 TAF6L TTLL1 SLC12A4 XPNPEP1 RIN1
CUL7 RXRB ZFPL1 DAPK3 FOXRED2 SH3GLB2 DGCR2 AMPD3 RUNDC3A LAT2 FEZ1 MOCS1 LSS PLXND1 LIME1 HCFC1R1 BUB1 CCND2 EDN1 PCDHB12 ZMAT4 APBB1 LOXL2 AP1S1 GPR12

Decreased expression (99):
ABHD18, AGPAT3, ANKRD36, ANKRD36B, ASAP1-IT1, ASH1L, BEX1, CCDC106, CCDC85C, CCZ1B, CDH7, CEP295, CNNM4, DCAF13, DENND5B, DEPDC1, EDIL3, ELP6, FAM169A, FAM204A, FGF23, FLRT3, FOXN2, GATC, GINS4,
GTF2H3, GUSBP3, H1-3, H1-4, H2AJ, H4C3, HAUS2, HOXC8, IFIT2, IFT54, KIAA0319L, KIRREL1, KLF13, KLHL28, LMNB1, LOC202181, LOC390998, MBTD1, MFSD11, MGC12488, MIS18BP1, MRM1, NACA4P, NFAT5, NFIX,
PACS1, PDP1, PLPPR4, PODNL1, PPP1R9A, PRR14L, PRRG4, PWAR5, RBBP5, RFWD3, RNF125, RNF126P1, RNF19A, RPL13P5, SCAI, SMG1, SP4, SSR3, SUZ12P1, TAF13, TANC2, TAOK1, TEAD1, TEP1, TGFBRAP1,
TIMM50, TM7SF3, TMEM209, TRMT2B, TUBA3D, UBE2W, UBQLN4, UNKL, USB1, UTP20, VEZT, XPNPEP3, XRCC2, XYLT2, ZNF124, ZNF136, ZNF160, ZNF264, ZNF286A, ZNF562, ZNF611, ZNF652, ZNF667, ZNF721

Gene list: phenformin-4283
